Organism: Mus musculus
Source: Enrichr library RNAseq Automatic GEO Signatures Mouse
Set type: genes differentially expressed between conditions of a GEO RNA-seq study

Up-regulated or higher (250):
Agt, Adpgk, Rpl21-ps8, Plxnd1, Nos1, Tgif1, Rps15a, Fzd9, Gfra4, Dync2h1, Adamts9, Pdzd4, Gatm, Frmd6, Crot, 9330151L19Rik, Ky, Fam185a, Zpr1, Nrip1, Rps4x, Nme5, Hsd17b1, Dhx33, Abcc1,
Dlk2, Sgcb, Tmem132b, Neurl1b, Niban1, Cacng5, Dhrs11, Il17ra, Gck, Rpl39-ps1, Rdh5, Zfp874a, Slc19a1, D630039A03Rik, Tspan4, Synm, Tbc1d4, Clu, Gm28539, Slc25a16, Zfp862-ps, Ttyh3, Ulk2, Tas1r1, Gm4617,
Tango2, Zfp36l2, Tob2, Arpc1b, Clip2, Itga1, Nphp1, Utp14a, Psat1, Rhbdf2, Gm6649, Pacsin3, Adarb1, Atoh8, Duox2, Susd5, Srsf3-ps, Zzef1, Ttpa, Tyro3, Ccdc157, Rrp8, Ptgr1, Ccdc57, Gng12,
Vars1, Shisa4, Mgat4b, Depdc7, F3, Dpf3, Pcsk6, Stard9, Fbxl6, Snta1, Ubr7, Btc, Rflnb, Rpl9, Ankrd34b, Kcnn1, Nek6, Gm12751, Klf15, Spsb1, Slc15a4, Ptchd1, Wdr35, Timm50, Foxj1,
Mamdc2, Cp, Gm20431, Wrap73, Abcb1b, Aldoc, Mcam, H2bc24, Sned1, Ddo, Ykt6, Egfr, Hey1, Aldh6a1, Dusp12, Dnaaf19, Ppard, Sh3bp2, Gm12161, Bmp1, Bcl9l, Tmem109, Abcb4, Mesp2, Plekhg2,
Kcnma1, Kitl, Polr3e, Per1, Ift88, Mef2c, Eef2k, Usp2, Pm20d2, Gabrd, Myl4, Slc9a2, Npm3, Nsa2, Bak1, Plcb3, Polr2h, Eda2r, Exosc5, Gm12254, Cpne2, Lama5, Rps6ka1, 2310011J03Rik, Slc25a23,
Phyhip, Ifrd1, Mmp15, Bckdha, S100a16, Cnnm3, AC245272.1, Srgap3, Sh3bp5, Anpep, Kcnq3, Ccdc138, Klhdc3, Fgfrl1, Mmp17, Snx11, Phex, Aldh1l2, Podn, Pmp22, Ergic1, Xdh, Wdfy2, Nfib, Lrrfip2,
Gm10146, Grin3a, Rpl12, Gm13408, Map2k3, Lgi3, Amot, Ankrd9, Trafd1, Grm2, Arap2, Aebp1, Retreg1, Rpl8, Lrrc75b, Necab2, Serpina9, Hdhd3, Arhgef10l, Gm5913, Cav2, Ss18, Wdsub1, Noc4l, Slc67a2,
Bok, Slc38a3, Cyb5r1, Kctd15, Ppp1r1b, Dtl, Slc16a10, B9d1, Tanc1, Gm10275, Acy1, Aqp5, Tmem254, Eml1, Fpgs, Mpg, Simc1, Stard5, Adcy7, Acta1, Unc5a, Endod1, Cemip, Selenoo, Cdc42ep1,
R3hcc1, Hs3st4, Chdh, Zfp277, Tgm5, Suclg2, Rapgefl1, Asrgl1, Plekhf1, Gm7329, Aif1l, Nedd9, Rps18, Rab11fip4, Smarcb1, Map3k20, Dtymk, Trp53inp1, Polr3h, Gm20517, Sema3c, AI593442, Acat1, Dusp1, Tll1

Down-regulated or lower (250):
1600014C10Rik 2610318N02Rik Abcb9 Acsl4 Adam10 Afg1l Agbl5 Ago1 Aldh1b1 Aldh1l1 Alg6 Ank Ankrd26 Arfgef1 Arhgap24 Arid3a Arid4b Arl2 Arl4a Atp6v1d Atp6v1g1 Atp8a2 B3galnt1 Bcl9 Bcor
Bcr Bdp1 Bloc1s2-ps Bmf Bmpr2 Bsdc1 Calca Calm1 Camk2d Cbx3-ps6 Ccdc106 Ccdc154 Ccser1 Cdon Cer1 Cert1 Chd3 Cmpk2 Cox20 Csnk2a1-ps3 D030056L22Rik D3Ertd751e Dbp Dcbld2 Dclk2
Dcpp1 Dnpep Dusp8 Dynlt1a Dyrk1b Ebp Emb Emc10 Extl2 F5 F8 Fam117a Fam120b Fam171a1 Fam78b Fbxo16 Fbxo3 Fbxw7 Fkbp1b Fras1 Frmd4a Gask1a Gatd1 Gdi1 Gemin4
Ggt7 Gipr Gjd2 Gls Gm10175 Gm10232 Gm10709 Gm12138 Gm12669 Gm12715 Gm13835 Gm14586 Gm14681 Gm21596 Gm28438 Gm45062 Gm6136 Gm6741 Gm7206 Gmfb Gng2 Gprasp3 Gria2 H2bc23 Hdac1
Hdac6 Hexim1 Hif1a Hipk3 Hrc Hspa4l Ipmk Jarid2 Jhy Kcnab2 Kcne2 Kcnh7 Kctd7 Kif26a Kifap3 Kpna2-ps Ldb1 Ldlr Lmtk3 Lpcat2b Lpin2 Map1a Mapre3 Mbip Me3
Meis2 Mical2 Mindy2 Mkln1 Mpp7 mt-Co3 mt-Nd6 Mtss1 Napa Nck2 Ndufc2 Ndufv3 Nebl Nkx2-1 Nptx1 Nr1d2 Obscn Ocm P4ha1 Padi3 Parvb Pcdh15 Pcmtd1 Pcnx4 Pde1c
Pdk3 Pdp1 Per3 Piezo2 Pip5k1b Pkd1l1 Plekha1 Plxna4 Polr3gl Ppm1l Ppp1r17 Ppp1r2-ps2 Ppp2r5b Prepl Prkar1b Prnd Prox1 Prss23 Ptar1 Ptpn13 Ptpn4 Ptprz1 Pwwp4a Pxk Rab3gap2
Rab40b Rassf10 Rev3l Rfesd Rfx2 Rfx5 Rgs3 Ro60 Rock2 RP23-145I16.3 Rpgr Rsf1 Rtl8b Rtl8c Sacm1l Scg3 Sec11c Selenot Selp Sh3kbp1 Sh3pxd2a Shank1 Slc25a36 Slc35g2 Slc6a5
Slc7a14 Slc8a1 Snap25 Sod2 Sort1 Sqle Srebf2 Srr Srxn1 Stxbp5l Svip Tafa4 Tbc1d30 Tcea1-ps1 Tdrd9 Tenm4 Tle5 Tmppe Tnr Tnrc6b Tor1aip2 Tram2 Trim33 Tspan13 Tspan7
Ttc3 Ttc7b Ttll11 Txnrd3 Ube2n-ps1 Upp1 Upp2 Usp9x Utp14b Wbp1 Wdtc1 Ypel5 Zbed6 Zbtb38 Zdhhc8 Zfp273 Zfp3 Zfp37 Zfp386 Zfp518a Zfp60 Zfp704 Zfp788 Zfp941 Zfr2

Gene list: Nfib Driver Sclc Marks GSE82005 1
Study: GSE82005
